Organism: Homo sapiens
Source: Harmonizome dataset LINCS L1000 CMAP Chemical Perturbation Consensus Signatures
Set type: small molecule perturbation
Association: gene-small molecule associations by differential expression of gene following small molecule perturbation
Measurement: gene expression by L1000 assay

Increased expression (189):
AGL SPARC STAP2 ADAMTSL3 ZNF395 VDAC1 RPP38 PLSCR4 CCND1 TNRC6B RREB1 MED13 TUBB2A CDR2L PMAIP1 GMEB1 THBS2 SH3PXD2A ADAM19 VWA8 DYSF DEPTOR SLC35D1 ELL LRRK1
MYH9 DIS3 ARID3A TNS3 STARD13 BAZ2A PGBD5 IL17RA SLC2A1 JUP BBOX1 IRAK3 FNDC3B GPI DTX4 AVIL MRC2 RHO VAV3 SNX7 ZC3HAV1 FANCL YWHAH PCBP2 DCUN1D2
ALAD EIF4B RBMS1 PDCD5 LAMC1 GALNT2 ZNF430 MMP11 SNRPF CDX1 SCAF11 KCNA3 HSPB1 DYNC1I2 BPTF CDK14 RASA2 PLCL1 ACYP1 RGS5 SYNJ2 MZB1 CSDC2 GNAS JCAD
APOL1 ITGB4 PELI2 MEIS1 SHFL ADAMTS5 PLAAT2 TNFRSF17 COPA MTHFD1 LEPROT CYP2J2 GREB1L AK4 PABPC4 CMAHP ACIN1 SMG5 SPIN1 AGPS SOWAHC FAM174C FTSJ1 RPLP2 KLHL9
VCAN UBE2J1 RPS20 MAMLD1 MCM4 GGA3 DOK5 TFEB MTUS2 TLN2 DVL3 HSF1 RTL8C RPL27A STARD5 AP3D1 NEBL PDGFRB EIF6 KAT6B SLC39A4 ASPN SLC3A1 ERBB3 HELZ
FAIM RHBDF2 UBXN7 SLC15A3 HIGD2A SUGCT MFAP5 LARGE1 DCAF10 MAP4 PCBD1 MRPL4 SETD5 DIRAS2 SQOR TNS1 PAQR6 PAIP2B PLIN3 HDHD5 HSPA4 CACTIN NID1 NTM CDK18
CLIP3 DHDDS CNTNAP1 PRKD2 PLAT SNX1 FCHO1 JAM3 LDB2 ZC3H4 GLS2 TCF20 MGAT3 ANKRD6 OXA1L FABP2 CPSF1 PNOC COL8A1 TCF7 MKNK2 ABLIM1 KAT2A MAL CES3
CARM1 ORAI2 CDKN1A SREK1IP1 PTGDR2 ATP5PD DMD RC3H2 CAMK2G MAG PLAAT3 LARP1 CADPS KLF7

Decreased expression (241):
EFNB3, WIF1, KAZALD1, PYGO1, ROBO1, H2AP, HLA-DMA, TSPYL1, METTL9, S100A3, CRTAP, AFF3, P3H4, GAD1, SEMA4F, PRPS1L1, WTAP, SEC24B, PPIE, DEXI, APH1B, PPP2R3C, ZNF785, HLA-DRB6, MRTFB,
HADHA, GNG11, KRT31, PDK3, PPA2, KLRC3, PARG, ATP6V0A4, MDK, ASB4, LAMA1, KRT33A, KDM4D, EYA1, MKLN1, KRT33B, WDR25, H2AC13, SLC35A3, ING2, H2AC14, PANK2, SLC38A6, ICA1, ATXN7L1,
CTNS, LYPD3, GALR1, SEPHS2, SOX5, PLEKHB2, TXNRD3, FSTL4, LYRM1, IRX5, SPX, H2AC18, GNPDA1, GNAT3, RSPH14, RAMP2, CIRBP, INSL4, TRAPPC4, DMBT1, TMEM165, TMCO1, ACTL8, CLEC3B, RNASE1,
KLRD1, ARL4A, IFT56, ARHGAP28, ABCC2, PTGS2, LRRC49, CD8B, AAGAB, ZNF764, DECR1, HEXB, CITED1, COQ3, GCNT2, GNPTAB, RAB5IF, KYNU, TM4SF20, COG5, WNT16, SEC22A, CHIA, HERC2P3, AGFG1,
SCGB1A1, TOMM34, NELL2, SRD5A3, CYP2F1, LGI2, LOC283683, CCDC70, CDC73, ACSBG2, MB, ACTR6, REPS2, AKT1, GLCE, TMC5, KDELR2, ADRB2, ADGRG2, LCN1, GPD2, CXCL2, COL9A1, PPIA, PTGES,
VPS41, FBXO22, CENPU, CYP1B1, GATA1, RTN1, S1PR2, S100A13, PRM1, NR2C2, CXCL8, TMEM62, PMCH, LMAN2L, RAE1, TNFRSF1B, PARP11, SYNGR4, SERPINB7, VIPAS39, ADGRG6, UBE2D3, SCNN1B, ROPN1B, ZNF606,
MMP3, CRYM, NDFIP1, PAX3, SERPINB6, LYZL6, ZPBP, HBB, EIF5A2, ANKRD40, CXCL5, NRN1, ACAN, FGF3, MMP20, PPP2R5A, RPP30, ASCC3, PRDM13, NIPSNAP2, GRIK2, ATPAF2, DCLRE1A, STX6, PRKACG,
EXOSC9, STAMBP, GUCY2D, PCMT1, KIF5C, FAT1, CIDEA, STK32B, DUS2, ARHGEF9, CRTAC1, VKORC1, BTBD7, SLC25A30, NUP88, DKK1, CCDC92, TSSK1B, PARN, CRY1, BTG4, GLB1L, TMX2, SFT2D2, RLN1,
NUP43, PVT1, TBL2, GCNT3, MIOS, ARNT2, KRTAP2-4, IRGC, ATP6V0E1, TMEM127, PGAP1, CREBL2, UBP1, CIDEC, TMA16, HS3ST1, KLHDC2, GABRG3, SORCS3, IRX4, DNALI1, CCDC181, PIAS2, ARSB, MRPL49,
NENF, ANKRD7, ANXA13, AMBN, P3H2, NCBP2, SUSD5, LYPD1, GABRP, LUZP4, ASIP, TARP, MATN4, LIPF, TOP2B, ABHD10

Set: BRD-K83122599
